# endometrial cancer DOID-1380 human GSE17025 sample 842

Organism: Homo sapiens
Source: Enrichr library Disease Perturbations from GEO
Set type: genes differentially expressed in disease samples or models against controls
Resource: http://www.ncbi.nlm.nih.gov/geo/

Up-regulated or higher (305):
ABRACL ACTR3 ADAR ADM AHSA1 AKR1C3 ALDH2 ALDH9A1 ALDOA AMY1A ANXA1 ANXA2 ANXA2P2 AP1S2 APOD ARHGEF3 ARL6IP1 ARL6IP5 ARMC3 ARPC2 ARPC3 ASRGL1 ATF4 ATIC ATP1B1
ATP5F1A ATP5F1B ATP5F1C ATP5MK B2M BACE2 BCAP31 BCAT1 BEX5 BLOC1S5 C3 CALM1 CAPN6 CCDC6 CCL20 CCT3 CCT6A CCT7 CD24 CD63 CDC123 CDH1 CDK2AP1 CFL1 CKAP4
CKS2 COL1A1 COL4A1 COX6B1 CRELD2 CRISP2 CRISP3 CSNK2B CTHRC1 CTSB CXCL14 CYAT1 CYFIP1 DAD1 DAP3 DBI DCAF6 DDIT4 DDOST DDX21 DEFB1 DKK1 DKK4 DNAJC10 DSP
DYNLL1 ECHS1 EEF2 EIF3CL EIF4A1 EIF4H ENC1 ENO1 EPCAM EPRS1 ERO1A ERP29 F11R FABP5 FAM110C FAT1 FBLN1 FHL2 FOXQ1 FTH1 GABARAP GAD1 GAPDH GARS1 GDI2
GGCT GGH GNG5 GNPNAT1 GOT2 H1-0 H2AC6 H2AZ1 H2BC12 H3P6 H4C3 HEXB HEY1 HLA-A HLA-B HLA-C HLA-DRB1 HLA-DRB5 HMGCR HNRNPA3 HNRNPAB HNRNPC HSD17B10 HSP90AA1 HSP90AB1
HSP90B1 HSPA1B HSPA5 HSPA8 HSPB1 HSPH1 HTRA1 IARS2 IFITM3 IGHG2 ILF2 IRF2BPL ISOC1 KARS1 KIF5B KPNA2 KRT18 LAMP1 LAPTM4B LDHA LDHB LEFTY1 LGALS3BP LINC00621 LOC100505584
LTF MANF MARCKSL1 MEIS2 MELK MEST MGST2 MIF MKNK2 MLEC MLPH MMADHC MMP12 MOB1B MRPS21 MT-ATP6 MT-CO1 MT-CO2 MT-CO3 MT-ND2 MT-ND3 MT-ND4 MT1E MT1F MT1G
MT1H MT1HL1 MT1X MT2A MTLN MUC1 MUCL1 MYO5C NARS1 NCOA4 NDRG1 NDUFA12 NDUFS2 NDUFS5 NDUFS6 NEAT1 NME1 NOMO2 NQO1 NUCLEOLIN ODC1 P4HB PABPC1 PABPC3 PARK7
PCLAF PDIA3 PDIA4 PDIA6 PDLIM1 PFKFB3 PGAM1 PGM1 PGR PIGR PIK3R1 PITPNB PLA2G4A PODXL PPA1 PPIA PPIB PPIC PPP1CC PRAME PRDX1 PSAP PSMA4 PSMA6 PSMB5
PTMA PTMAP5 PTTG1 RAB13 RAC1 RAN RBBP7 RBM4 RCC2 RNASEK RNF183 RPL22L1 RPL36A RPL4 RPL8 RPLP0P6 RPN2 RPS26 RRM2 S100A8 SCGB1D2 SCGB2A1 SDCBP SEC11A SEL1L3
SEPHS2 SERPINA1 SERPINA3 SERPINA5 SFN SLC25A3 SLC25A5 SLC25A6 SLC26A2 SLC39A10 SLC40A1 SMIM15 SMS SNRPB SNRPD3 SNRPG SOX4 SPCS1 SPCS2P4 SPINT2 SPOCK1 SRP19 SRP9 SSR2 SSR4
TALDO1 TAX1BP3 TFF3 TGFBI TM9SF2 TMBIM6 TMEM178A TMSB10 TOMM20 TOP1 TSPAN8 TUBA1B TUBA1C TUBB TUBB4B UBB UCP2 UFC1 UQCRC1 UQCRH VAMP8 VAV3 VDAC2 VIM VOPP1
VPS37C YBX1 YWHAB YWHAG YWHAZ

Down-regulated or lower (295):
RPS4X, RPL27A, NBPF11, ZMAT1, ENOSF1, NTN4, SKP1, SRSF6, PILRB, PEG3, BEX2, RBM39, RPL15, PAN3, RPS24, SPARCL1, HOXB3, SOX17, NBPF15, RPS8, LUM, CRISPLD1, PRNP, GPRASP2, FAM169A,
ANKRA2, MAT2A, RPLP0, MIR23AHG, RPS11, RPS3A, ZNF302, RPS14, THUMPD1, TAF1D, ACTG1, RPL13, RPL11, VPS51, HMGN3, RPL38, LIMS3, NABP1, COL3A1, REV3L, RPL39, NR4A2, MGC70870, RPL7, KLHDC2,
GLO1, RPSA, ALDH1A2, ZFP36L2, RPL37A, SDR39U1, IGFBP7, TOMM7, NISCH, DUSP1, EXOSC8, UCA1, ANAPC4, DMTF1, SELENOP, CCN2, NOP53, H3-3B, TMA7, BTAF1, PAMR1, SGK1, PLAGL1, IER2, TTC14,
ANXA3, ID3, SIDT2, RPS27A, DUSP2, RCBTB2, DDX17, SMIM10L2B, LBH, TIA1, TXNIP, C12orf57, LOC100131564, LUC7L3, ARMCX1, TCERG1, ENTREP1, RPL21, HERPUD1, XIST, RPLP1, SLC38A2, RPS20, SPATA20, SRSF5,
MAFF, GASK1B, PGGHG, JUN, BMI1, TCIRG1, NSA2, TUBA1A, JTB, RPS7, RPL12, TOP2B, CNTN3, KLF6, AMOTL2, MYADM, PKD1P1, ACAD11, EGR1, FAU, RPS12, RPS18, WDR6, GLTP, TUSC1,
BEX3, SPSB3, RPL19, TCEAL4, ERRFI1, RPL22, CLU, ARGLU1, RPS16, DCN, PAM, RPS23, RPL27, RPL41, ZNF83, JUND, TMSB4X, BDH2, DLG5, TNFSF10, RGL1, RPL17, HNRNPA1, RPL3, RPL30,
RPL24, COL27A1, CCNL2, DMXL1, WSB1, CD81, RPS27, RPS9, FOSB, RESF1, IFT20, PI4KAP1, HMGN2, RPL35, CIRBP, ZNF322, HMGB1, ST3GAL5, MAP3K1, ARMCX6, NOTCH2NLA, SRSF11, SLC25A36, FAM156B, GPX3,
C2CD5, NORAD, RPL13A, RPL5, ID2, PDGFD, SPIN1, MORF4L1, SNHG6, OSR2, RPL6, ANAPC5, PKDCC, SF3B1, RGPD8, RPS17, OGT, LIMS3-LOC440895, NBL1, RPS21, SNHG1, NSUN5P2, GOLGA8H, TSC22D1, ID4,
NBPF14, SEC62, EEF1G, MORF4L2, SFRP4, PFDN5, PDGFRA, ITM2B, D2HGDH, RPL31, C19orf33, UHRF2, ID2B, ZFP36, LOC100505776, EEF1B2, GBE1, RPL32, AMT, HNRNPH1, RND3, RPS15A, IER3, DLX6-AS1, FAM8A1,
RBM24, FMOD, CCN1, RPS19, MATN2, RPL34, RPS25, LAPTM4A, ENGASE, FOS, FGF9, PABPC4L, MMP26, RPS29, CDIPT, MICA, KHDC4, PNISR, EIF3E, METTL3, GJA1, STX18, CLK1, RSRP1, GOLGA8A,
MICU2, SRSF7, GALNT4, TSPYL4, SRSF2, RPL29, IFT80, MRI1, CTSF, MICU3, IGFBP3, RBIS, TFPI2, HNRNPA1P10, ACSL5, RPL9, F3, RPL23A, ATF3, SMAD9, RASD1, RHEX, MALAT1, GAS6, MTCH1,
IL1R1, FYB2, MSX1, ADAMTS8, TPT1, GADD45B, COL1A2, NDNF, RSL24D1, ZNF266, TMEM200A, RBL2, BEX1, RPS13, PGRMC1, CDK5RAP3, REEP5, GABRP, UBE4A, ZRANB2

Study: GSE17025
